# cyclophosphamide rattus norvegicus gpl1355 gse48407 chdir

Organism: Rattus norvegicus
Source: Enrichr library Drug Perturbations from GEO 2014
Set type: genes differentially expressed after treatment with a drug or compound
Resource: http://www.ncbi.nlm.nih.gov/geo/

Up-regulated or higher (122):
- Ppp1r17 (protein phosphatase 1, regulatory subunit 17)
- Mtcl1 (microtubule crosslinking factor 1)
- Septin4 (septin 4)
- Sema6a (semaphorin 6A)
- Tspan15 (tetraspanin 15)
- Zdhhc23 (zDHHC palmitoyltransferase 23)
- Idh3a (isocitrate dehydrogenase (NAD(+)) 3 catalytic subunit alpha)
- Cdh13 (cadherin 13)
- Madd (MAP-kinase activating death domain)
- Hba-a2 (hemoglobin alpha, adult chain 2)
- Rbbp5 (RB binding protein 5, histone lysine methyltransferase complex subunit)
- Ubox5 (U-box domain containing 5)
- Ugt2b (UDP glycosyltransferase 2 family, polypeptide B)
- Eepd1 (endonuclease/exonuclease/phosphatase family domain containing 1)
- Scd (stearoyl-CoA desaturase)
- Atg7 (autophagy related 7)
- Akip1 (A-kinase interacting protein 1)
- Nr2f1 (nuclear receptor subfamily 2, group F, member 1)
- Hba-a3 (hemoglobin alpha, adult chain 3)
- Clic1 (CLIC family member 1)
- Rsad2 (radical S-adenosyl methionine domain containing 2)
- RGD1565959 (RGD1565959)
- Lox (lysyl oxidase)
- Nod1 (nucleotide-binding oligomerization domain containing 1)
- Klf10 (KLF transcription factor 10)
- Rnf152 (ring finger protein 152)
- Ednra (endothelin receptor type A)
- Rbm33 (RNA binding motif protein 33)
- Tle3 (TLE family member 3, transcriptional corepressor)
- Dzip1l (DAZ interacting zinc finger protein 1-like)
- Cd300a (Cd300a molecule)
- Cd74 (CD74 molecule)
- RT1-CE16 (RT1 class I, locus CE16)
- Cpsf7 (cleavage and polyadenylation specific factor 7)
- Oma1 (OMA1 zinc metallopeptidase)
- Dda1 (DET1 and DDB1 associated 1)
- Yrdc (yrdC N(6)-threonylcarbamoyltransferase domain containing)
- Tmem238 (transmembrane protein 238)
- Pdp2 (pyruvate dehydrogenase phosphatase catalytic subunit 2)
- Tsen15 (tRNA splicing endonuclease subunit 15)
- Adcy10 (adenylate cyclase 10)
- Vps13c (vacuolar protein sorting 13 homolog C)
- Spock1 (sparc/osteonectin, cwcv and kazal like domains proteoglycan 1)
- G4 (G4 protein)
- Tlk2 (tousled-like kinase 2)
- Armcx2 (armadillo repeat containing, X-linked 2)
- Brinp2 (BMP/retinoic acid inducible neural specific 2)
- Tnni1 (troponin I1, slow skeletal type)
- Ybx3 (Y box binding protein 3)
- Ca2 (carbonic anhydrase 2)
- Rock2 (Rho-associated coiled-coil containing protein kinase 2)
- RT1-Bb (RT1 class II, locus Bb)
- Slfn3 (schlafen 3)
- Asb14 (ankyrin repeat and SOCS box-containing 14)
- Sdk2 (sidekick cell adhesion molecule 2)
- Zrsr2-ps1 (zinc finger (CCCH type), RNA binding motif and serine/arginine rich 2, pseudogene 1)
- Plxna1 (plexin A1)
- Fcrla (Fc receptor-like A)
- Rt1-ec2 (RT1 class Ib, locus EC2)
- Pmf1 (polyamine-modulated factor 1)
- Cracdl (CRACD like)
- Smoc2 (SPARC related modular calcium binding 2)
- Shank1 (SH3 and multiple ankyrin repeat domains 1)
- LOC100910485
- Zfp53 (zinc finger protein 53)
- Nos1 (nitric oxide synthase 1)
- LOC687609
- Il1b (interleukin 1 beta)
- Smarca4 (SWI/SNF related BAF chromatin remodeling complex subunit ATPase 4)
- Laptm5 (lysosomal protein transmembrane 5)
- Tdrp (testis development related protein)
- Rhbdl3 (rhomboid like 3)
- Per2 (period circadian regulator 2)
- Tmem171 (transmembrane protein 171)
- Nr2e3 (nuclear receptor subfamily 2, group E, member 3)
- RT1-Ba (RT1 class II, locus Ba)
- RT1-Da (RT1 class II, locus Da)
- Ighvl1 (immunoglobulin heavy chain variable region like 1)
- Senp5 (SUMO specific peptidase 5)
- Zmym3 (zinc finger MYM-type containing 3)
- Peli3 (pellino E3 ubiquitin protein ligase family member 3)
- Timp2 (TIMP metallopeptidase inhibitor 2)
- Agpat1 (1-acylglycerol-3-phosphate O-acyltransferase 1)
- Slc39a2 (solute carrier family 39 member 2)
- Matcap1 (microtubule associated tyrosine carboxypeptidase 1)
- Tent5c (terminal nucleotidyltransferase 5C)
- Aagab (alpha- and gamma-adaptin binding protein)
- Rnase2 (ribonuclease A family member 2)
- Alas2 (5'-aminolevulinate synthase 2)
- Sanbr (SANT and BTB domain regulator of CSR)
- Nlgn3 (neuroligin 3)
- Fnip1 (folliculin interacting protein 1)
- Dact2 (dishevelled-binding antagonist of beta-catenin 2)
- Cdh17 (cadherin 17)
- Gpd2 (glycerol-3-phosphate dehydrogenase 2)
- Cd276 (Cd276 molecule)
- Hs1bp3 (HCLS1 binding protein 3)
- Zfp37 (zinc finger protein 37)
- Dmrtc1c1 (DMRT-like family C1c1)
- Sorl1 (sortilin related receptor 1)
- LOC366772 (similar to immunoglobulin heavy chain)
- Tmem80 (transmembrane protein 80)
- Mbd1 (methyl-CpG binding domain protein 1)
- RT1-CE5 (RT1 class I, locus CE5)
- Nfic (nuclear factor I/C)
- Fgfr1 (Fibroblast growth factor receptor 1)
- Hbq1b (hemoglobin subunit theta 1B)
- Lig1 (DNA ligase 1)
- Bsn (bassoon (presynaptic cytomatrix protein))
- Anxa2 (annexin A2)
- Sectm1b (secreted and transmembrane 1B)
- Fgf21 (fibroblast growth factor 21)
- Bmp6 (bone morphogenetic protein 6)
- Prf1 (perforin 1)
- Ptprc (protein tyrosine phosphatase, receptor type, C)
- Ucp2 (uncoupling protein 2)
- Il7r (interleukin 7 receptor)
- Mex3d (mex-3 RNA binding family member D)
- Atat1 (alpha tubulin acetyltransferase 1)
- Slc4a1 (solute carrier family 4 member 1 (Diego blood group))
- LOC501038
- Dhrs7 (dehydrogenase/reductase 7)

Down-regulated or lower (176):
A1bg, Abcd1, Acmsd, Adgrg2, Akr1b7, Aldh1a7, Aldh5a1, Ampd3, Appl1, Armc9, Arpp21, Atp6v1b1, B3gnt2, B4galnt4, B4galt5, Bex1, Bhlha15, Bltp3a, C1qtnf5, Calml5, Ca11, Ccdc134, Cd36, Cdk13, Cemip2,
Ces2c, Cflar, Chek2, Cnfn, Cpsf7, Cpt1c, Crebl2, Csf1, Cstf2, Ctsm, Cxcl1, Cyp2b21, Cyp7a1, Dennd2a, Dmtn, Dnajb5, Dnajc4, Dock8, Dolpp1, Dop1a, Drd5, Eppin, Fam107a, Fam114a1, Fasn,
Fgd6, Fgf3, Foxn3, Foxo3, Frmd8, Galnt18, Gfpt1, Gfra2, Gipc3, Gja3, Gmds, Gpr108, Gsta5, Hamp, Haus8, Hbegf, Hdac10, Hoga1, Hs2st1, Htt, Idi1, Ier5, Il1r1, Insl6, Iqgap3,
Itpr2, Izumo4, Kif20a, Kif3c, Klf12, Klra22, Krt20, Lama5, Ldb3, Lepr, Lgalsl, Lipf, LOC100362109, LOC100366273, LOC100911498, LOC100911596, Prss3bl1, Tead4, Tcim, LOC102555503, LOC686944, Epop, Lratd2, Lrp2, Lrrc40,
Lurap1, Masp1, Mcf2l, Mrpl12, Msmo1, Mtmr1, Mybl2, Nolc1, Nqo1, Nsun4, Nxph4, Ocln, Pcdha11, Pcsk9, Pde1b, Pla2g3, Pmpcb, Prickle2, Prlr, Prph2, Qsox1, Rab11fip4, Rab7b, Rbm24, Rexo1,
Spmip11, RGD1309362, Setd1a, Akr1c3l1, Ripor1, Rnf207, Rps6ka4, RT1-A3, RT1-CE5, Scaf11, Sh3bgr, Sh3gl2, Sipa1l2, Slc13a5, Slc2a1, Slc35b1, Slc38a1, Naglt1, Slit1, Smad6, Snap91, Sowaha, Sqle, Srcap, Stat3,
Sult2a6, Supt20h, Svop, Swsap1, Syce3, Tbx18, Tcf23, Tead3, Tenm2, Thrsp, Tmem229a, Tmem240, Tmem59l, Trib1, Ube2z, Upk1a, Uros, Vip, Vipr2, Vma22, Vom1r103, Vwf, Wnt11, Zbtb24, Zdhhc8,
Zfp316

Study: GSE48407
